GSE236437 0 V 1 ALDOSTERONE HUMAN
Homo sapiens, Enrichr library RummaGEO DrugPerturbations 2025

Study: GSE236437
Set type: genes differentially expressed after treatment with a drug or compound
Resource: https://rummageo.com/

Up-regulated or higher (10):
SLC22A12, FBXO4, CHRNE, RHOXF2, WNT3A, HR, NOXO1, PPP1R14D, CHST8, NEUROD1

Down-regulated or lower (8):
KLHL30 PCDH8 SERINC4 PEPD LGI1 C19orf84 ZNF750 ERBB4
